Organism: Homo sapiens
Source: Enrichr library LINCS L1000 Chem Pert
Set type: genes differentially expressed after treatment with a drug or compound
Resource: https://clue.io/

Up-regulated or higher (136):
CPE SDC2 THBS2 ZNF148 COL15A1 IGFBP2 ERBB4 DOK5 CD34 SPARCL1 SLC16A6 OPTN ASPN PTPRC MATN2 IGFBP3 CHL1 DHRS2 DSP TSPAN7 TCF4 FABP4 COLEC12 F13A1 TM7SF2
GPRC5B ADIPOQ APOE TWIST1 ECM2 PCK1 ALDOC VTCN1 GPNMB PLTP COL11A1 HBB TCFL5 COL6A1 PPARG ATP2B1 DEFB1 RBP4 LOX ADH1B GSTM3 CFB THBS4 TRAK2 MECOM
ITM2A GATM PLXDC1 CADM1 ACKR3 PDGFRA TBC1D9 C1QTNF3 KCNJ2 PEG3 A2M SCD5 IL1R1 KCTD5 CDH3 AQP1 TPSB2 MEF2C TPSAB1 SSPN DDX3Y BNIP3L CYBA H1-2 JAM2
IKZF1 APPBP2 STC1 MYLK FMO2 COL5A2 CFI SPTLC2 HLA-DQA1 PLPPR4 RPL39L SLC16A7 TIMP3 PLPP3 SLA G0S2 TYROBP LYZ CCL20 FHL1 FRY SERPINF1 PLVAP SFRP4 LRRC17
ID4 ALDH5A1 ETV1 RHOBTB3 EGR1 GPM6A PLIN1 HLA-DQB1 PPARD PTN ATXN1 ANGPTL2 SULF1 GPX3 CILP SH3GL3 HLTF ADAMTS1 PLOD2 ENO2 SYCP2 RBP1 CPB1 ZIC1 KIT
VWA5A RASGRP1 MXRA5 AGL CHI3L1 CEP70 TMEM45A PTGS1 MXI1 ADGRL3 CYP1A1

Down-regulated or lower (69):
- MKNK2 (MAPK interacting serine/threonine kinase 2)
- MCL1 (MCL1 apoptosis regulator, BCL2 family member)
- JADE2 (jade family PHD finger 2)
- KRT7 (keratin 7)
- HSPA8 (heat shock protein family A (Hsp70) member 8)
- TAX1BP3 (Tax1 binding protein 3)
- UBE2S (ubiquitin conjugating enzyme E2 S)
- SFN (stratifin)
- H2AZ1 (H2A.Z variant histone 1)
- TIMM9 (translocase of inner mitochondrial membrane 9)
- UBE2C (ubiquitin conjugating enzyme E2 C)
- UPP1 (uridine phosphorylase 1)
- SPINK1 (serine peptidase inhibitor Kazal type 1)
- CSE1L (chromosome segregation 1 like)
- MALL (mal, T cell differentiation protein like)
- KRT81 (keratin 81)
- FABP5 (fatty acid binding protein 5)
- DPYSL2 (dihydropyrimidinase like 2)
- MAP7 (microtubule associated protein 7)
- KRT15 (keratin 15)
- EIF5A (eukaryotic translation initiation factor 5A)
- MKI67 (marker of proliferation Ki-67)
- RRM2 (ribonucleotide reductase regulatory subunit M2)
- TAGLN2 (transgelin 2)
- MAPKAPK2 (MAPK activated protein kinase 2)
- STOML2 (stomatin like 2)
- PLK1 (polo like kinase 1)
- BASP1 (brain abundant membrane attached signal protein 1)
- CEACAM6 (CEA cell adhesion molecule 6)
- TRIP6 (thyroid hormone receptor interactor 6)
- COTL1 (coactosin like F-actin binding protein 1)
- HOXA5 (homeobox A5)
- PCNA (proliferating cell nuclear antigen)
- TUBB4B (tubulin beta 4B class IVb)
- WEE1 (WEE1 G2 checkpoint kinase)
- CLTA (clathrin light chain A)
- ASCC3 (activating signal cointegrator 1 complex subunit 3)
- DKK1 (dickkopf Wnt signaling pathway inhibitor 1)
- CCT3 (chaperonin containing TCP1 subunit 3)
- TXLNA (taxilin alpha)
- USP22 (ubiquitin specific peptidase 22)
- HK1 (hexokinase 1)
- ANP32B (acidic nuclear phosphoprotein 32 family member B)
- CLTC (clathrin heavy chain)
- CDC20 (cell division cycle 20)
- CACYBP (calcyclin binding protein)
- GCH1 (GTP cyclohydrolase 1)
- HSP90AA1 (heat shock protein 90 alpha family class A member 1)
- MELK (maternal embryonic leucine zipper kinase)
- AKR1B10 (aldo-keto reductase family 1 member B10)
- G3BP1 (G3BP stress granule assembly factor 1)
- TYMS (thymidylate synthetase)
- EIF4E (eukaryotic translation initiation factor 4E)
- GDI2 (GDP dissociation inhibitor 2)
- LBR (lamin B receptor)
- VCP (valosin containing protein)
- TUBA4A (tubulin alpha 4a)
- HSPH1 (heat shock protein family H (Hsp110) member 1)
- NPY1R (neuropeptide Y receptor Y1)
- U2AF1 (U2 small nuclear RNA auxiliary factor 1)
- CCNA2 (cyclin A2)
- DDIT4 (DNA damage inducible transcript 4)
- ANXA2P2 (annexin A2 pseudogene 2)
- NOP56 (NOP56 ribonucleoprotein)
- KRT23 (keratin 23)
- HPGD (15-hydroxyprostaglandin dehydrogenase)
- HNRNPA1 (heterogeneous nuclear ribonucleoprotein A1)
- CDC25B (cell division cycle 25B)
- MCM5 (minichromosome maintenance complex component 5)

Gene list: LJP006 MCF10A 24H-AT-7519-10
